Organism: Homo sapiens
Source: Enrichr library LINCS L1000 Chem Pert
Set type: genes differentially expressed after treatment with a drug or compound
Resource: https://clue.io/

Up-regulated or higher (95):
ZNRF4, DKK3, HUS1, PMAIP1, CLOCK, SLC5A6, ZNF79, ANKRD12, COMMD8, ANXA11, ETF1, RFX1, GRIK1, CCL5, NRSN2, TM4SF1, CNMD, MTMR7, ZNHIT6, BICD2, SLC14A2, BRD3OS, SMNDC1, UGGT1, SRC,
MAP2K2, AOX1, VAMP2, C2CD3, ANP32E, MVB12B, PIGF, RBM15B, CCDC15, ADD3, GYS1, CTRB2, COPZ1, CHRNA3, NQO2, CNOT7, GUF1, PPP1R14B, ADH5, ACAA2, ENTREP3, AKAP13, ATRAID, EHMT1, ZNF787,
UBQLN2, CTAGE11P, CTSE, MT1G, BLTP1, MTCL1, CHP2, XK, ZNF10, NTRK2, ZNHIT3, COL4A3, NRTN, IL15, AQP7, FERMT2, MEIS3P1, TNFRSF11B, SPDL1, ARHGAP22, CCND1, NCR3, SPINK2, ESR1, SCYL3,
ERAP1, RRP8, DRAM1, COL19A1, SOD2, CDC42EP4, CREB3L1, FOSL1, CAD, IL6ST, KBTBD2, ARMH3, PTPN21, ACAD8, ABCC5, NBR1, ARHGAP19, HSPG2, SMC1A, LRPAP1

Down-regulated or lower (84):
ACKR4, ACTR5, AJAP1, AKT1, ALDH18A1, ALDH9A1, ALDOA, AMPD2, APEH, APRT, ARAP3, ARHGAP33, ARHGAP35, ARIH1, ARL6IP4, ATP6V1D, ATXN7L1, BAD, BCL7A, BDH1, BID, BNIP3L, CA4, CALM1, CALM3,
CALML5, CALR, CASP3, CASP7, CCN2, CCNA1, CCNC, CD7, CDC25A, CDK16, CDKN2D, CEBPE, CENPN, CIAO3, CLEC1B, CLEC7A, CLTB, CNOT4, COPB2, CRISP3, CRK, CSGALNACT2, CYP1A1, CYP2D6, DNAJC9,
EIF5A, ELAVL1, ERBB2, EXOC7, FAM149B1, FASTKD1, FBXL12, FBXW7, FGA, FOLH1, GABRG2, GAPVD1, GPRASP3, GTPBP4, GUK1, HBB, HDAC6, HFE, HNRNPA3, HS2ST1, IKBKE, KCNA2, LSR, MFNG, MYL9,
OXCT1, PSMA7, RAB27A, RPL39L, SPAG7, STAMBP, TGFBR2, TSLIG2, VCL

Gene list: CPC014 NPC 24H-s1527-10.0
